Gene list: Mianserin
Species: Homo sapiens
Database: Enrichr library Proteomics Drug Atlas 2023
Set type: proteins whose abundance changes after treatment with a compound
Resource: https://www.nature.com/articles/s41587-022-01539-0

Up-regulated or higher (141):
ACTBL2, ADGRV1, ALDH3B1, ANKRD13D, APLP1, ASPM, AZGP1, BCAS2, CBY1, CCDC170, CCDC66, CCDC85B, CCDC85C, CD320, CD63, CDKN3, CFAP54, CGNL1, CIAO2A, CLNS1A, CREBZF, DCAF16, DSE, DUSP22, DUSP5,
DUSP6, ELF4, ELOVL6, ENKD1, FAM135A, FAM171A1, FBXO28, FBXO46, GALNS, GINS2, GLCCI1, GPATCH2L, GRHL1, GRK5, GSKIP, HAS3, HAUS1, HAUS7, HBB, HBS1L, HEMK2, HGH1, HMGCR, HOXB7, IFITM3,
IL6ST, ITGAM, IVNS1ABP, KIF26A, KLHL23, LMOD1, LMTK2, LRRC7, LTBP3, MCM9, MED22, MICAL2, MIEN1, MLLT3, MLPH, MMACHC, MT1F, MTUS1, MYO15A, NADK, NDFIP1, NDFIP2, NDUFA3, NES, NPHP1,
ODC1, PAIP2, PCSK9, PEX19, PLA2G15, POLE4, PPCDC, PPHLN1, PPP1R15B, PRELID3B, PTTG1IP, RAD9A, RFX2, RGN, RHOBTB3, RNASEH2C, RNF167, RNF6, RPE, RPLP1, SATB2, SCLT1, SECISBP2, SGK3, SH2B3,
SLC38A2, SLF1, SMAD1, SMARCC2, SP4, SPC24, SPPL2A, SRRD, STK25, TCEA2, TDRD9, TFAP4, TMEM64, TPM2, TRAM2, TRIB1, TRIM44, TSPAN3, TTYH2, UBE2C, UBE2G2, UBE2Q2, UBE2R2, UCK2, USB1,
USP54, WEE1, WNT10B, WTIP, ZBTB14, ZBTB25, ZNF165, ZNF2, ZNF320, ZNF408, ZNF480, ZNF518A, ZNF689, ZNF92, ZUP1, ZWINT

Down-regulated or lower (145):
ABHD13, ABHD3, ADAMTS7, ADGRG1, ANGPTL4, APOE, ARHGAP44, ASAH1, ATP5PF, B3GNT3, BBS4, BLOC1S2, BRMS1L, CASP10, CCDC57, CCND3, CDK18, CDKN1A, CLIC3, COX10, CPE, CRY2, CYP1A1, DCAF5, DNASE1L1,
DNPH1, DOCK4, EIF5A2, EMC3, ENTPD6, EPPK1, EXD2, F13A1, F5, FAM117A, FAM241B, FAS, FBXL20, FBXO44, FDXR, FGFBP1, FGGY, FOSB, GATA2, GRAMD2B, HAL, HBA1, HSPA12B, IGFBP3, IGFBP5,
IL27RA, INHBA, KDELR1, KDF1, KIAA1217, LAMA3, LAMB3, LIPA, LPIN1, LPIN3, LRFN3, LRP10, LYRM1, METTL25, MTERF2, NAAA, NADSYN1, NEU1, NUDT18, OSCP1, PCDH1, PDZD11, PFKFB4, PGBD2, PHETA1,
PIP, PKHD1L1, PLAUR, PLD1, PLEK, PLEKHN1, PLK2, PLXNA3, PPT1, PRDM16, PRMT6, PRR36, PRX, PTPRF, RAC2, RAET1G, RAP1B, RBKS, RCAN1, RETREG1, RETSAT, RNASEL, RNF19B, S100A2, SEMA4B,
SERPINB5, SERPINB8, SESN1, SHROOM1, SLC16A6, SLC25A44, SLC27A3, SLC2A13, SLC30A1, SLC39A4, SLC67A1, SNX24, SPHK2, SYNE4, SYT17, SYTL2, TACSTD2, TATDN2, TBC1D25, THSD4, TIMP3, TMEM120A, TMEM222, TMEM59, TMOD2,
TP53, TRAF3IP2, TSPYL2, TTC31, TUSC2, TVP23C, UBTD1, UBTD2, UHMK1, VAMP4, VTN, WHAMM, WLS, XBP1, YIF1A, YPEL5, ZBTB3, ZDHHC3, ZFP36, ZNF490
